Canonical Non-Canonical Roles Variant GSE94013 8
Homo sapiens, Enrichr library RNAseq Automatic GEO Signatures Human

Study: GSE94013
Set type: genes differentially expressed between conditions of a GEO RNA-seq study

Up-regulated or higher (250):
ABCA2, ABHD17A, AC006486.9, AC007192.4, AC093838.4, AC104534.3, ACAP3, ADAMTS1, ADAT3, ADGRB2, ADGRL1, AJM1, ANGPTL4, ANTKMT, ARL2-SNX15, ARVCF, ATAD3B, ATP5F1D, BASP1, BOLA2, C14orf39, C19orf48P, C1orf122, C8orf82, CAPN15,
CASZ1, CBARP, CBX4, CCDC85B, CDC42BPG, CDKN2A, CDR2L, CEBPB, CEBPD, CFC1B, CFD, CHCHD10, CHD5, CIMIP2A, CLDN3, CLN8, COMTD1, CPSF1, CTD-2192J16.22, CTD-3214H19.4, CTNNA2, CTU1, CTXN1, CXorf58, DAMA-236L13.20,
DOHH, DOT1L, DRD4, DUS1L, DUSP2, DUSP8, DVL1, EEF1A1P2, EGLN1P1, ENDOG, EPPK1, EXOSC4, F8A3, FAM171A2, FAM89B, FBRSL1, FBXL15, FBXL18, FBXL19, FLNB, GABRA1, GADD45A, GDF15, GET4, GIPC1,
GNRHR2P1, GTF2IP13, H1-10, HAGHL, HCN2, HES4, HSPB1, HSPB8, HYAL2, IER5L, IGFBP2, IL17RC, IRF2BP1, JSRP1, JUN, JUND, JUP, KANK3, KCNQ4, KCP, KISS1R, KLK4, LAMA5, LEF1, LINGO3,
LONP1, LRP1, LRP3, LRRC24, LRRC26, LTO1, MAPK8IP1, MBOAT7, MCRIP2, MESP1, METRN, MEX3D, MIB2, MIF, MINDY4, MKNK2, MMP15, MRPL41, MYH14, MZT2A, MZT2B, NBEAL1, NCOR2, NICOL1, NKX6-1,
NR2F6, NUS1P1, PANX2, PCBP4, PCSK1N, PDF, PEDS1-UBE2V1, PGAP6, PHKG1, PIEZO1, PIM3, PITX1, PKD1, PKD1P1, PKD1P6, PLEC, PLEKHH3, PLXNB2, PLXNB3, POLRMT, PPP1R13L, PPP1R16A, PPP1R35, PPP1R37, PRICKLE4,
PRKCD, PRR7, PRRT3, PTCH1, PTGES3L-AARSD1, PTPRS, PVRIG2P, RAB24, RAB43, RAB4B-EGLN2, RAC3, REX1BD, RGPD5, RHOB, RNASEK-C17orf49, RNF126, RP1-37E16.12, RP11-1021N1.1, RP11-1035H13.3, RP11-104G3.7, RP11-109L13.1, RP11-119F19.4, RP11-192H23.4, RP11-435I10.4, RP11-474G23.1,
RP11-574F21.3, RP11-599B13.6, RP11-745O10.4, RP11-762I7.5, RP11-958N24.1, RP5-1061H20.3, RPL13, RPL36A-HNRNPH2, RPL8P2, RPL9, RPRML, RPS28, RPS2P24, RPS9, RPSAP53, SAC3D1, SACK1H, SBNO2, SCRIB, SDF2L1, SELENOM, SEMA3F, SENP3-EIF4A1, SH2B2, SIPA1,
SLC16A3, SLC33A2, SLC39A4, SLC75A1, SLC7A5P2, SMARCA4, SNX22, SPATA2L, SPTBN2, SRP9P1, STK11, STMN4, TGFBR3L, THBS1, TLNRD1, TMEM132A, TMEM151A, TMEM160, TMEM238, TMEM54, TMUB1, TOR4A, TP53I13, TPGS1, TRABD,
TRAPPC5, TSPAN1, TTYH3, TUBA5P, TUBB2B, TUBB3, TYMP, UBE2SP2, UQCRFS1P1, VARS1, VIM, VPS51, WDR18, WDR54, YDJC, ZBTB45, ZFPM1, ZNF316, ZNF385A, ZNF444, ZNF503, ZNF579, ZNF771, ZNF787, ZNF865

Down-regulated or lower (250):
GPRASP2, SLC25A23, SMN2, HMMR, TMED7, ZNF721, ZNF680, HNMT, GFPT1, RPL12P16, SOAT1, SKIL, PCMTD2, CBX5, SYF2, SLC26A2, RPL41P2, ATP2B1, RP11-435F13.2, RP11-466H18.1, DAZAP2, ABHD10, CD302, SELENOF, LLNLF-173C4.2,
TCAF1, UBE2K, GMFB, PHF6, BAZ1A, CTNNAL1, FBXO25, SLC40A1, DKC1, ANO5, SERINC3, PMS2P6, DNAJC3, RPL17, DNM1L, CLCN5, HSP90B1, PRKAA2, NUCKS1, WDR72, HYCC1, FAM169A, C5, SDHC, BPNT2,
MYO6, LYSMD3, UBE2J1, STAG2, HMGCR, SEPSECS, MCCC2, UHMK1, ATXN7L3B, TSPAN8, YTHDC2, SESTD1, MAPK13, VPS54, MBTD1, CD59, CAPZA2, HMGCS1, TBK1, RP11-563H6.1, AC000041.8, RPS28P7, DHFRP1, IDI1, SPCS2,
MRPL35, AC012314.2, ARPP19, ITGB8, STARD4, MOB3B, COX6CP13, HOMER2, TBC1D15, MRPL42, FITM2, SQLE, BROX, SEC24A, GTF2IP4, SCD, SCAF11, MAP4K3, AS3MT, CACNA2D1, FZD6, IFT52, WASHC4, HABP2, MINDY2,
HSD17B11, BCAS2, SPRED1, CH507-9B2.4, TAF13, NSFP1, IFT74, PPP1R12A, TMEM60, SELENOP, BRMS1L, SPINK9, AC012314.4, PDE3B, PICALM, AMMECR1, CPLANE1, ALDH6A1, ACSL5, RPL17P22, TMEM135, NNT, ABI2, PSMC1P5, CPNE3,
TWF1, TMEM109, KTN1, MOB1A, RGPD6, ERI2, DIAPH2, PNMA2, ALG10B, RP11-903H12.5, FBXO3, CHURC1, IREB2, TMEM106B, CCSAP, FSD1L, FDFT1, MAML1, PBLD, EIF4E3, UBLCP1, ACAT2, BLOC1S5-TXNDC5, EPS15, ERGIC2,
LZTFL1, TMA16, SLU7, MSMO1, BLZF1, CTC-451P13.1, NUP43, PHLDB2, MT-ATP8, AC010970.2, PANK3, SYK, ACADSB, AC012314.5, RP11-407N17.3, SLC10A7, GNG12, DPY19L3, SEC63, TMEM41B, WDFY1, TBC1D5, RP11-572P18.1, MAP9, RP11-12A20.13,
CENPE, MTRNR2L11, SLC25A46, PPIG, HMGN5, ZFX, APOH, TRIM25, GCSHP5, CALU, AC023283.1, UBE3A, EEA1, INSIG1, SNX13, AC254944.1, RP11-1275J23.3, CTDSPL2, SLC38A2, CD164, NDUFS1, TMEM161B, GALNT7, NADK2, CD109,
PIGY, AC012314.3, MAT2B, DHRS2, RPAP3, ST6GAL1, TMEM170A, AC012314.1, SLITRK6, PLS3, PTBP3, ELL2, GUCY1A2, TBCA, GLUL, TRAM1, STOM, TOMM20, CCNC, COPZ1, KIF2A, ALDH5A1, PJA2, AC012314.6, KCTD3,
SCG3, NDUFA5, PIGX, TRGJP, EIF1AX, RBM17, C12orf75, ANP32E, SMC3, CCDC186, CNP, AKAP9, SRPK1, RP11-777B9.5, RP11-193F5.4, NPNT, SELENOT, COPS2, SLC30A9, TRIQK, GLO1, PDP2, LMAN1, NPC1L1, CP
